# MGS1455 Murine satellite cells FACS purified age12mo v age2mo GSE50821

Organism: Mus musculus
Source: Enrichr library SysMyo Muscle Gene Sets
Set type: genes differentially expressed in disease samples or models against controls
Resource: http://sys-myo.rhcloud.com/

Up-regulated or higher (197):
2310005A03Rik, 2610035D17Rik, Adamts4, Adgrl2, Adh1, Aebp1, Aff3, Ahi1, Akap12, Aldh9a1, Amy1, Angptl7, Anxa1, Anxa2, Anxa8, Aspn, Atxn1, Axl, Bdh2, Birc3, C1ra, C3, Calhm5, Camkk2, Capg,
Casp4, Cbarp, Ccdc3, Ccl11, Ccl2, Cd14, Cdo1, Cebpd, Chad, Chrdl1, Chst11, Cilp, Clic4, Coch, Col8a2, Comp, Coro2b, Ctsh, Ctsk, Cxcl16, Cyp26a1, Cyp27a1, Cyp2d22, Cyp4v3, Cystm1,
Dab2, Dcn, Dkk3, Dpysl3, Dram1, Dync1i1, Ecrg4, Eeig2, Egfl6, Lbp, Enpp2, Eps8, Ezr, Fam107b, Fbln1, Fbln2, Fbln7, Fbxo2, Fhod3, Flot2, Fmod, Foxc1, Gadd45g, Galnt15, Gbp2,
Gfpt2, Gja1, Gm42521, Gng4, Greb1l, Grik3, Grina, Gsn, H2-D1, H2-Q6, H6pd, Helz2, Hs3st1, Hspb8, Htatip2, Icam1, Ifitm1, Igfbp5, Igfbp6, Igfbp7, Iigp1, Il10rb, Il33, Inmt, Irak3,
Isg20, Itga10, Itgbl1, Kcnk1, Kcnma1, Kcnq1ot1, Kera, Klf2, Klhl29, Lcn2, Lepr, Lgals3, Lox, Loxl3, Loxl4, Map1b, Mcoln2, Med13l, Mfap4, Mfge8, Mgp, Mmp3, Mndal, Mtmr11, Mylk,
Myo1d, Myo1h, Myoc, Naaladl2, Ndrg1, Nfkbie, Nox4, Nrcam, Ntn4, Ogn, Olfml3, P4htm, Pamr1, Papss2, Pcdh19, Pcolce, Pdgfrb, Phxr4, Pla1a, Pla2g5, Plekhb1, Plekhf1, Plxdc2, Pnp, Praf2,
Prelp, Prg4, Ptgis, Ptgs2, Rab20, Rnase4, Rnf19b, S100a4, S100a5, Saa1, Saa2, Scin, Serpina3m, Serpina3n, Serpinf1, Sfrp4, Slc10a6, Slc22a21, Slc7a8, Slc9b2, Slco4a1, Slit3, Smim3, Socs3, Sod2,
Xdh, Stat6, Sting1, Stk26, Sv2b, Synpo, Tagln2, Tex26, Tgm2, Thbs1, Thbs4, Timp1, Timp3, Tmem176b, Tmem204, Tnc, Tnfaip2, Tnip1, Tnmd, Traf3ip2, Twist1, Zfp462

Study: GSE50821
